# CPC001 PC3 6H-rg-13022-10.0

Organism: Homo sapiens
Source: Enrichr library LINCS L1000 Chem Pert
Set type: genes differentially expressed after treatment with a drug or compound
Resource: https://clue.io/

Up-regulated or higher (52):
KRIT1 CYBB IGHA1 ITGB4 HNRNPH2 PHC1 ZNF646 AURKA CHAC1 PHKB LOC145678 DYNC1LI2 CBLB GPRASP3 NPR2 CPA2 OGT LDLRAP1 GAR1 INTS9 HUNK PTPRC TAFAZZIN MAB21L1 LIMCH1
EID1 HSPG2 SMYD3 SEC63 ZWINT KCTD13 CORO1A NCR1 MRM2 ARID4B AAK1 NR2E3 DPT GNPAT PPP1CA NEU2 PGAM1 HUS1 NRIP3 PTMA ALOX5AP DICER1 AOX1 ATG9A DDX27
ZXDB ABR

Down-regulated or lower (26):
BNC2, CRB1, ITIH4, CD84, HNRNPH3, PRKCI, ACSBG1, CACNG5, NTRK2, MAMLD1, FANCI, HADHB, CEP135, FDFT1, ENPP1, MTERF3, CACNG4, RBMS1, RFC5, COMT, COL19A1, CACNB1, AMDHD2, ATF1, SLC5A6,
PHGDH
